Organism: Homo sapiens
Source: Harmonizome dataset Tahoe Therapeutics Tahoe 100M Perturbation Atlas
Set type: drug perturbation
Association: gene-drug perturbation associations by differential expression of gene following drug perturbation
Measurement: gene expression by RNA-seq

Increased expression (100):
ADM, TRIO, RSAD2, HDAC9, ENO1, RBMS3, SOD2, HIVEP2, VEGFA, SAMD9, IFIT3, IFIT2, AHNAK, NDRG1, BIRC3, CADM1, SLC39A14, NAV2, STAT1, GBE1, PARP14, RIGI, EGFR, ISG15, NEDD4L,
ARRDC3, FOSL1, BHLHE40, SQSTM1, LDHA, RUNX1, AMPD3, NAMPT, PLEC, GBP1, ARL4C, MT2A, DDIT4, ZBTB38, CLMP, IFI16, MYH9, APOL6, IFI6, H1-0, ZNF292, DEPP1, BTG1, HNRNPU, PKM,
TNIP1, NKAIN3, ASAP1, ANGPTL4, ZC3HAV1, HILPDA, PGK1, MX1, IFIH1, RLF, H3-3B, PLEKHA4, ZNF395, IER3, PALM2AKAP2, ZC3H12C, RND3, MACF1, SAMD9L, SP100, RPL7, ZNFX1, DTX3L, IMMP2L, BBX,
MARCKS, BNIP3, FGFR1, TNFAIP3, IFITM3, ATL1, S100A9, TIPARP, SAMD4A, CSF1, MX2, RYBP, EIF2AK2, NUB1, OGA, GBP4, YWHAG, SLC7A2, KIAA1217, CDK6, IL6, PARP9, TMSB4X, GLS2, RSF1

Decreased expression (100):
- FN1 (fibronectin 1)
- COL6A3 (collagen type VI alpha 3 chain)
- HSPA5 (heat shock protein family A (Hsp70) member 5)
- SPARC (secreted protein acidic and cysteine rich)
- IGFBP3 (insulin like growth factor binding protein 3)
- EGR1 (early growth response 1)
- COL1A1 (collagen type I alpha 1 chain)
- PSD3 (pleckstrin and Sec7 domain containing 3)
- HSP90B1 (heat shock protein 90 beta family member 1)
- SERPINE1 (serpin family E member 1)
- CALU (calumenin)
- COL1A2 (collagen type I alpha 2 chain)
- ITGA2 (integrin subunit alpha 2)
- ASPH (aspartate beta-hydroxylase)
- WWTR1 (WW domain containing transcription regulator 1)
- GAPDH (glyceraldehyde-3-phosphate dehydrogenase)
- PABPC1 (poly(A) binding protein cytoplasmic 1)
- INHBA (inhibin subunit beta A)
- HMGA2 (high mobility group AT-hook 2)
- CDH13 (cadherin 13)
- GLIS3 (GLIS family zinc finger 3)
- CD44 (CD44 molecule (IN blood group))
- TFPI (tissue factor pathway inhibitor)
- FBN1 (fibrillin 1)
- LOXL2 (lysyl oxidase like 2)
- SEMA5A (semaphorin 5A)
- LOX (lysyl oxidase)
- MICAL2 (microtubule associated monooxygenase, calponin and LIM domain containing 2)
- LTBP1 (latent transforming growth factor beta binding protein 1)
- CENPE (centromere protein E)
- TOP2A (DNA topoisomerase II alpha)
- CXCL8 (C-X-C motif chemokine ligand 8)
- TIMP3 (TIMP metallopeptidase inhibitor 3)
- ITGB1 (integrin subunit beta 1)
- IER2 (immediate early response 2)
- ITGA5 (integrin subunit alpha 5)
- DPYSL3 (dihydropyrimidinase like 3)
- COL5A1 (collagen type V alpha 1 chain)
- TTC3 (tetratricopeptide repeat domain 3)
- LMAN1 (lectin, mannose binding 1)
- ZBTB20 (zinc finger and BTB domain containing 20)
- MAP1B (microtubule associated protein 1B)
- SLC4A7 (solute carrier family 4 member 7)
- PDIA5 (protein disulfide isomerase family A member 5)
- PDLIM5 (PDZ and LIM domain 5)
- SEC24D (SEC24 homolog D, COPII component)
- PDE3A (phosphodiesterase 3A)
- TM4SF1 (transmembrane 4 L six family member 1)
- PDE4D (phosphodiesterase 4D)
- ATP13A3 (ATPase 13A3)
- DPYD (dihydropyrimidine dehydrogenase)
- VCAN (versican)
- VCL (vinculin)
- SDC2 (syndecan 2)
- SQLE (squalene epoxidase)
- GOLGA4 (golgin A4)
- COG5 (component of oligomeric golgi complex 5)
- LAMC1 (laminin subunit gamma 1)
- POSTN (periostin)
- SMYD3 (SET and MYND domain containing 3)
- MBNL1 (muscleblind like splicing regulator 1)
- CLINT1 (clathrin interactor 1)
- SMC4 (structural maintenance of chromosomes 4)
- PAPPA (pappalysin 1)
- NALF1 (NALCN channel auxiliary factor 1)
- GFPT1 (glutamine--fructose-6-phosphate transaminase 1)
- MMAB (metabolism of cobalamin associated B)
- ATP2B1 (ATPase plasma membrane Ca2+ transporting 1)
- CENPF (centromere protein F)
- PDE10A (phosphodiesterase 10A)
- ZCCHC7 (zinc finger CCHC-type containing 7)
- RAB2A (RAB2A, member RAS oncogene family)
- MAP4 (microtubule associated protein 4)
- TRPS1 (transcriptional repressor GATA binding 1)
- CALR (calreticulin)
- NAV1 (neuron navigator 1)
- DCBLD2 (discoidin, CUB and LCCL domain containing 2)
- FBXL13 (F-box and leucine rich repeat protein 13)
- ANKRD28 (ankyrin repeat domain 28)
- MKI67 (marker of proliferation Ki-67)
- IGFBP7 (insulin like growth factor binding protein 7)
- ZSWIM6 (zinc finger SWIM-type containing 6)
- JUN (Jun proto-oncogene, AP-1 transcription factor subunit)
- FER (FER tyrosine kinase)
- GLG1 (golgi glycoprotein 1)
- GADD45A (growth arrest and DNA damage inducible alpha)
- SEC61A1 (SEC61 translocon subunit alpha 1)
- TMEM263 (transmembrane protein 263)
- COPA (coat protein complex I subunit alpha)
- SBF2 (SET binding factor 2)
- PRRC1 (proline rich coiled-coil 1)
- BBS9 (Bardet-Biedl syndrome 9)
- TFG (trafficking from ER to golgi regulator)
- DIAPH3 (diaphanous related formin 3)
- SH3PXD2B (SH3 and PX domains 2B)
- TMEM39A (transmembrane protein 39A)
- ELL2 (elongation factor for RNA polymerase II 2)
- ATM (ATM serine/threonine kinase)
- ECE1 (endothelin converting enzyme 1)
- TRA2B (transformer 2 beta homolog)

Set: Homoharringtonine_HS-578T
Homoharringtonine perturbation in HS-578T cell line (Tahoe Therapeutics)
